# Nevirapine-29 mg/kg in Saline-Rat-Liver-3d

Organism: Rattus norvegicus
Source: Enrichr library DrugMatrix
Set type: genes differentially expressed in rat or human cells and tissues after a compound
Resource: https://ntp.niehs.nih.gov/drugmatrix/

Up-regulated or higher (262):
A2m, Abcb11, Acaa2, Acadl, Acadm, Acat1, Acsl4, Acta2, Acyp1, Adi1, Adora3, Adra2b, Agt, Ahcy, Akap4, Akr1c14, Akr7a3, Alb, Ankrd37, Apoa1, Apoc1, Arl1, Tat, Atp5f1a, Atp5f1c,
Atp6v1f, Azgp1, Baat, Babam2, Bnip3l, Bola1, Bri3, Bsg, Btf3, Btg2, C18h18orf32, Calm2, Cavin3, Cdh17, Cdk9, Cdkn1a, Cdo1, Cela1, Ciapin1, Cib1, Cisd1, Cks1b, Cldn3, Clic2, Cmbl,
Cops9, Cox7a2l, Cpt1a, Crym, Csad, Cstb, Ctsl, Cxcl9, Cyb5a, Cyp2c6, Cyp3a18, Cyp3a23-3a1, Dctpp1, Ddc, Decr1, Degs1, Dhrs1, Dio1, Dnaja2, Dnajb9, Dsp, Ebpl, Eif2s1, Eif2s2, Eif3g,
Eif4a1, Emc3, Enpp2, Ephx1, Erlin1, Farsb, Fkbp11, Fmo5, Fth1, Fzd5, Gch1, Gda, Gdf15, Gemin6, Glul, Gnpnat1, Gpat4, Grpel1, Gsta2, Gstm1, Gsta3, Gstt3, Gtf2ird1, Hadh, Hcfc1r1, Herpud1,
Hexa, Higd1a, Hikeshi, Hmox1, Hoga1, Hprt1, Hsd17b2, Hsd3b7, Hspa8, Hspb8, Ibsp, Icam1, Immt, Isca2, Itpa, Jade1, Katnbl1, Klhl24, Kmt2b, Lamp1, Lamtor1, Lamtor2, Ldha, Ldhal1, Ldhd,
Manf, Map2k5, Mbl1, Mdh2, Mfsd2a, Mgmt, Mif, Mrpl15, Mrpl16, Mrpl17, Mrpl32, Mrpl41, Mrpl43, Mrps25, Mrps33, Ndufa5, Ndufb8, Nedd8, Nifk, Ninj1, Nipsnap1, Nlgn2, Nqo1, Nr0b2, Nr1i2,
Nubp1, Pbld1, Pccb, Pcsk6, Pdcd6, Pef1, Perp, Pfdn1, Pfdn5, Pfkfb1, Pgam1, Pgrmc1, Pigr, Pigu, Plpp5, Pnpla2, Pc, Pold4, Polg2, Ppcs, Ppp1r3c, Prdx1, Proc, Prph, Prpsap2,
Psma2, Psma6, Psmb10, Psmb3, Psmb4, Psmb7, Psmd13, Psme1, Pts, Pxmp4, Rab11a, Rab5if, Ran, Rbis, Rbp1, Rdh16, Retreg1, Retsat, Rexo2, RGD1561181, RGD1564906, Rnd2, Rnf7, Rnls, Rpl10,
Rpl10a, Rpl32, Rpl35a, Rpl39, Rpl6, Rps10, Rps11, Rps15, Rps17, Rps20, Rps6, Rpsa, Rraga, S100a9, Sar1b, Sc5d, Sds, Sec11a, Sec22b, Sec23b, Selenof, Selenoh, Serp1, Serpina10, Serpina3n,
Slc22a1, Slc37a4, Slc7a9, Smad5, Spp2, Stat3, Stmp1, Sult1e1, Tbca, Timm10, Tmem126a, Tmem14c, Tmem205, Tmem256, Tmt1a, Tpsb2, Trap1, Ttc1, Txn1, Ube2b, Ube2g2, Ugdh, UGT1A6, Ugt2b15, Uqcc2,
Uqcrc2, Use1, Usp18, Usp5, Uxt, Vmp1, Vps29, Vps36, Wdr12, Zfand6, Zfp354a

Down-regulated or lower (338):
Aadat, Abcc6, Acaa1b, Acads, Acadvl, Acly, Acp2, Acsl1, Acsl3, Acss2, Adh1c, Adtrp, Aif1, Aifm1, Akr1c3, Akr1d1, Alad, Aldh3a2, Aldh6a1, Amfr, Ang, Ankrd13c, Aox1, Apcs, Apoa2,
Apoa5, Apoe, Arap1, Arhgef19, As3mt, Asgr1, Asic3, Atf3, Atp1b1, Atp5mc3, Atp5po, Atp6ap2, Avpr1a, Bmal1, C1qa, C1qb, C1qc, C3, C4bpa, C4bpb, C9, Ca3, Canx, Carhsp1, Ccdc126,
Ccdc47, Ccl6, Cd302, Cd74, Cdc50a, Cdh1, Ces1c, CES5, Chka, Cideb, Cisd3, Clcn1, Clec4f, Clpx, Comt, Copz1, Cp, Cpb2, Cpn1, Crot, Ctdsp1, Cth, Ctla2a, Ctsc, Ctss,
Cuta, Cxcl12, Cxxc5, Cyp1a2, Cyp2a2, Cyp2c11, Cyp2c22, Cyp2e1, Cyp2f4, Cyp4f6, Cyp7a1, Dab2ip, Dcxr, Dgat2, Diaph1, Dlc1, Dmgdh, Dnaaf9, Dnpep, Dpp4, Dpys, Ebp, Echs1, Ei24, Eif5,
Enpp3, Ephx2, Esd, Etfb, F10, Fabp1, Fabp7, Fads1, Fads2, Fah, Fahd2a, Fasn, Fbp1, Fbxo7, Fbxw5, Fcgrt, Fcna, Fdft1, Fetub, Furin, G0s2, G6pc1, Gabarap, Gamt, Gbe1,
Gc, Gck, Gckr, Ghdc, Gjb1, Gk, Glod5, Gnmt, Gsap, Gucy1b2, H1f0, Hacd2, Hacl1, Hal, Hao2, Havcr1, Helz2, Hhex, Hibadh, Hmgcs1, Hnrnpk, Hnrnpm, Hrg, Hsd17b6, HSD3B,
Hspa5, Hspe1, Idi1, Ier2, Inmt, Inpp5b, Insig2, Ip6k1, Irf2bpl, Itih3, Ivd, Kank1, Kctd6, Kdelr1, Khk, Pnp, Kmo, Kynu, Lamp2, Laptm4b, Lcat, Lcn2, Lhpp, Lipc, Lman1,
LOC120101643, LOC120102456, LOC685548, Lsr, Ltbp4, Lypla2, Maob, Map4k3, Mgat3, Mgst1, Mien1, Mpnd, Mpst, Mrfap1, Mrps16, Msmo1, Mst1, Mtarc1, Mtarc2, Mvd, Myd88, Napa, Ndufa3, Ndufb10, Ndufb11,
Ndufb5, Ndufb7, Net1, Nfib, Nomo1, Nos2, Notch2, Nptxr, Nr1h4, Nrep, Nsdhl, Oaf, Orm1, Osgin1, Otc, P4hb, Pabir1, Pacc1, Pah, Pcca, Pck1, Pdia3, Pdia4, Pecr, Pemt,
Pex13, Pgap6, Pgk1, Pgrmc2, Phb2, Pitpnb, Pkdcc, Plau, Plcg1, Plg, Plpp3, Pmpca, Pmvk, Pnrc1, Pon1, Pon2, Popdc2, Ppa1, Ppdpf, Prodh1, Prodh2, Psmg1, Pttg1ip, Rab38, Rarres2,
Rbm25l1, Rbm8a, Rcbtb2, RGD1565157, RGD1565889, Rida, Rmnd5a, Rnase4, Rnaset2, Rnf130, Rnf26, Rpl18, Rps19, Rps8, Rrp7a, RT1-Da, Scp2, Sdhb, Selenop, Septin9, Serpina3c, Serpina3m, Serpind1, Serping1, Sert1,
Sft2d2, Shfl, Shmt2, Slc10a1, Slc19a2, Slc22a7, Slc27a2, Slc39a8, Slc6a13, Slco1a1, Slco2b1, Smap2, Smim14, Smpd1, Snrpel1, Snw1, Sod1, Sparc, Srd5a1, St3gal6, Stac3, Stap2, Stard10, Stt3b, Sub1,
Sult1a1, SULT1C1, Sult2a1, Sumo3, Swi5, Sypl1, Tacr1, Tcp1, Tent2, Thtpa, Tln2, Tmbim6, Tmed7, Tmed9, Tmem150a, Tmem176a, Tmpo, Tollip, Tpt1, Tram1, Tsc22d1, Tsen34, Ttn, Tubb4b, Txnip,
Tyrobp, Ube2f, Ugp2, Upb1, Urod, Vegfa, Vkorc1, Vps51, Vtn, Wsb2, Xpo7, Xylb, Zfp36l1
